Silenced gene: PKN3
Species: Homo sapiens
Database: CM4AI KOLF21J CRISPRi Gene Perturbation Atlas, Harmonizome

Up-regulated genes (211):
ZPLD1, CTXN2, TRIM15, MOS, APOE, OR1L8, FAM186A, ADH1A, OR5A2, TRMT11, H2AC1, THEM6, RASGRP4, SEMG1, C5orf46, STPG3, MS4A6E, TM4SF5, CTSS, NPAS4, PRICKLE4, PRF1, SYDE2, STEAP4, IFIT1B,
MYOCOS, COL13A1, GALR3, VN1R2, TMEM240, TMEM45A, GJC2, DMRTC1B, POTEI, SGCA, HLA-DQA1, PRSS22, DEAF1, GABRD, C1orf232, SPINT3, SQOR, WNT10B, KLF1, ANKRD34A, TEX12, ETFBKMT, KCNK9, OR2A1, DDX4,
NCR3, FBLN7, SERPINA11, PGA4, NTN5, LCN9, CLEC4D, SPINK4, APOL3, RNASEH1, PRR15L, TAS1R2, HIC1, PRELID1, EPB42, LANCL3, APOF, SLC11A1, AGBL4, AADACL3, CCL27, PIGP, LOC122526780, DNAH1, SPATA31H1,
FBXO5, GALNT9, PHOSPHO1, KCNJ1, SLC25A33, ACY3, C1QTNF12, LPAR5, METTL26, PGA3, GPRC6A, PSD2, RSPO3, FIMP1, NAP1L5, MS4A12, KCNJ2, NR0B1, ROBO4, SRRM4, CBX7, RAB40AL, OR6J1, DNAAF6, ATP5PO,
GAR1, SPMIP9, ACVR1, GCNT3, CALML6, LILRB3, CYB5R2, ZP1, GNLY, TMEM126B, RDH16, RIIAD1, ANKRD37, TMEM14C, GAGE10, LPO, SLC25A45, CLIP1, GRPR, PCDHB4, LGALS9C, GRAPL, SERINC4, KIF12, SRMS,
AHSG, EIF2AK4, ANKRD2, TTF2, OLIG1, GPR22, ZNF366, OR52H1, ATP1A4, LPAR1, WNT7B, ST3GAL3, UROC1, BOP1, OR56A4, B3GNT9, FAM170A, SCGB1A1, DRC11L, NT5C1A, ZNF770, PCDHGA11, COL20A1, WAS, SMIM12,
MXRA5, UTS2B, BCL2A1, CXCL2, NUDT18, HES2, GREM1, EFHC2, CTAGE9, NDE1, LHFPL7, RGS8, ITPKA, TOX2, CASQ1, ABRA, MDGA1, C2orf81, ASAH2, ADAD2, MAGEE1, SIDT1, ACSS1, GBP6, GRM6,
PGR, TMEM217, THSD8, CH25H, CPHXL2, ACSM4, NKX2-8, HNF1A, ACSBG2, SNURF, SMPD1, TEX19, KRT15, ARHGAP39, TUBB1, FOXE3, IL12RB1, PRRX2, SPRN, CHRNB4, FARSB, COASY, PPEF2, TAF7L, MAP6,
HAUS3, GCSAM, LAMB4, LAMP3, ACOX2, CKM, NRSN1, SLC22A13, GPRC5A, ELOB, ATOH1
